Gene set: CPC006 LOVO 6H-bx-795-10.0
Species: Homo sapiens
Database: Enrichr library LINCS L1000 Chem Pert
Set type: genes differentially expressed after treatment with a drug or compound
Resource: https://clue.io/

Up-regulated or higher (75):
TRIB3, FOXJ3, IFNA2, KIF2C, CASP1, NRTN, PKIG, CCHCR1, ALOX5AP, ARHGEF6, ATP5PO, GATM, KSR1, CILP, ATXN10, ATP6V1E1, ADRB3, SHTN1, IFNGR1, GJD2, DSP, NRF1, BMP3, RNH1, ATP5F1D,
BMP7, LST1, SYK, WFDC8, DTNA, NR4A3, SEC63, CCND2, DUSP3, KRTAP9-9, WFS1, ART1, REX1BD, HAVCR1, DRD1, EIF2B3, MFSD1, NEU2, ATP2B4, FPGS, CARMIL1, TM4SF1, BTD, UGT8, DISC1,
FZD2, SOX11, GNA11, ICMT, ELK4, AP3S2, NPRL3, NR0B1, ARID5B, KIF22, ARID1A, NR0B2, ADH5, HBS1L, CLDN7, GLRX, DYRK1B, SYNRG, HTR5A, ATRX, NEDD4L, ADAMTS8, DYNC1LI2, TBC1D1, GCG

Down-regulated or lower (74):
- ABCC6 (ATP binding cassette subfamily C member 6)
- ABCC8 (ATP binding cassette subfamily C member 8)
- ADGRB1 (adhesion G protein-coupled receptor B1)
- ADI1 (acireductone dioxygenase 1)
- ADRA1A (adrenoceptor alpha 1A)
- ALDH9A1 (aldehyde dehydrogenase 9 family member A1)
- ALDOA (aldolase, fructose-bisphosphate A)
- ANO3 (anoctamin 3)
- AP1M2 (adaptor related protein complex 1 subunit mu 2)
- APOC4 (apolipoprotein C4)
- ARFGAP1 (ARF GTPase activating protein 1)
- ASGR2 (asialoglycoprotein receptor 2)
- ATG3 (autophagy related 3)
- ATP2B3 (ATPase plasma membrane Ca2+ transporting 3)
- BAD (BCL2 associated agonist of cell death)
- BMP8B (bone morphogenetic protein 8b)
- BRCA2 (BRCA2 DNA repair associated)
- CAPNS1 (calpain small subunit 1)
- CAPRIN1 (cell cycle associated protein 1)
- CCDC30 (coiled-coil domain containing 30)
- CCL5 (C-C motif chemokine ligand 5)
- CD4 (CD4 molecule)
- CDC45 (cell division cycle 45)
- CEP170 (centrosomal protein 170)
- CFAP68 (cilia and flagella associated protein 68)
- CLEC1B (C-type lectin domain family 1 member B)
- CLTB (clathrin light chain B)
- COG7 (component of oligomeric golgi complex 7)
- COL4A3 (collagen type IV alpha 3 chain)
- CPNE3 (copine 3)
- CUL4B (cullin 4B)
- CYBB (cytochrome b-245 beta chain)
- DEGS1 (delta 4-desaturase, sphingolipid 1)
- FAM120A (family with sequence similarity 120 member A)
- FAM131B (family with sequence similarity 131 member B)
- FN1 (fibronectin 1)
- FOXJ1 (forkhead box J1)
- FYN (FYN proto-oncogene, Src family tyrosine kinase)
- GHITM (growth hormone inducible transmembrane protein)
- GJB3 (gap junction protein beta 3)
- GPATCH3 (G-patch domain containing 3)
- GRK3 (G protein-coupled receptor kinase 3)
- H2BC8 (H2B clustered histone 8)
- HELZ (helicase with zinc finger)
- HTR3A (5-hydroxytryptamine receptor 3A)
- IL16 (interleukin 16)
- IL17RC (interleukin 17 receptor C)
- IL1B (interleukin 1 beta)
- IPPK (inositol-pentakisphosphate 2-kinase)
- IQSEC3 (IQ motif and Sec7 domain ArfGEF 3)
- ITCH (itchy E3 ubiquitin protein ligase)
- ITIH4 (inter-alpha-trypsin inhibitor heavy chain 4)
- KAT7 (lysine acetyltransferase 7)
- KCNJ12 (potassium inwardly rectifying channel subfamily J member 12)
- KLHL27 (kelch like family member 27)
- KYAT3 (kynurenine aminotransferase 3)
- LDLRAP1 (low density lipoprotein receptor adaptor protein 1)
- LRP10 (LDL receptor related protein 10)
- MAU2 (MAU2 sister chromatid cohesion factor)
- MBNL1 (muscleblind like splicing regulator 1)
- NCKAP1 (NCK associated protein 1)
- OXCT1 (3-oxoacid CoA-transferase 1)
- PLA2G2E (phospholipase A2 group IIE)
- PSG3 (pregnancy specific beta-1-glycoprotein 3)
- PWP1 (PWP1 homolog, endonuclein)
- QTGAL (queuosine-tRNA galactosyltransferase)
- RAB11B (RAB11B, member RAS oncogene family)
- RAB11FIP2 (RAB11 family interacting protein 2)
- RMC1 (regulator of MON1-CCZ1)
- SLC3A2 (solute carrier family 3 member 2)
- STAT5B (signal transducer and activator of transcription 5B)
- TBC1D31 (TBC1 domain family member 31)
- TEX41 (testis expressed 41)
- TFDP1 (transcription factor Dp-1)
